Organism: Homo sapiens
Source: Enrichr library LINCS L1000 CRISPR KO Consensus Sigs
Set type: genes differentially expressed after knockdown, knockout, mutation or overexpression of the named gene
Resource: https://maayanlab.cloud/sigcom-lincs/#/Download

Up-regulated or higher (243):
ACKR3, ACOT13, ACOT7, ADCY1, ADD2, ADM, AGRN, AHCYL2, AK4, AKR7A2, ALDH1A1, ANO3, ANPEP, AP1S2, AP3S1, APRT, ATF3, ATP2B2, ATP6V1A, BIK, BIRC3, BSG, C1QTNF3, C2, CA12,
CA2, CAMK2N1, CARMIL1, CASP2, CCNG2, CD248, CDK2AP1, CEP70, CHN1, CHP1, CILP, CIT, CKB, CLCA1, CLU, CNN3, COL18A1, COL5A1, COL5A2, COL5A3, COLEC12, COMP, CPE, CRYL1, CST3,
CTNND1, CXCL10, CXCL14, CXCL9, CYB5A, CYP1A1, CYP26B1, DAPK1, DCLK1, DHRS3, DLC1, DMD, DRC9, EEF1E1, EGLN3, EIF5A, EMP1, ENO1, ENPP2, EPHB2, EPS8, ETHE1, EZR, F2RL1, FABP5,
FAM13A, FCGBP, FCGRT, FEZ2, FGFR3, FGL2, FKBP1B, FOXD1, FSCN1, FST, FTH1, FXYD2, FZD5, GAD2, GALC, GCH1, GCLC, GJA1, GLDC, GLUL, GNAO1, GNAQ, GNG10, GPR37, GPX2,
GRB7, GUCY1B1, HIC2, HLA-DOB, HLTF, HNRNPL, HOXB2, HOXB7, HOXD1, HPCA, HPRT1, HSD11B2, HSD17B8, HSPA2, ICAM2, ID1, ID3, IDO1, IFITM1, IGF2BP3, IGSF3, IL18, IL6R, IL7, INHBB,
INPP5F, ITGA6, JAG2, KCNJ2, KLF4, KRT6A, LAMA4, LEFTY1, LGALS2, LITAF, LOXL2, LRRC15, LRRC17, LYRM4, MAFB, MARCKS, MARCKSL1, METTL5, MGLL, MLF1, MMD, MMP11, MMP13, MXRA8, NDUFAF4,
NETO2, NID1, NID2, NINJ2, NOTCH3, NPY1R, NRGN, NRIP3, NRN1, NUTF2, OLFML2A, OLFML2B, OSBPL3, PCK1, PCM1, PDE8A, PDE9A, PDGFD, PDGFRB, PFKL, PIP5K1B, PLBD1, PLD3, PLK2, PLPP1,
PLS3, PLTP, PLVAP, PLXDC1, POLG2, PON2, PPOX, PRDX4, PRKAR2B, PSMD10, PTGER3, PTK2, RALB, RBM3, RFK, RNASE1, RNF5, RPL10A, RPS4Y1, RPS5, RPS6KA5, S100A10, S100B, SAT1, SDC2,
SERPINB2, SERPINB9, SERPINF1, SERPINI1, SHOX2, SIRT3, SKAP2, SLC15A2, SLC16A1, SLC1A2, SLC25A14, SLC25A6, SLC35G2, SLC3A1, SNX10, SOD2, SPATS2L, SPINK5, SST, STOM, SV2B, SYBU, SYNGR3, TAGLN2, TCIM,
TFF3, THBD, THY1, TIMM22, TJP2, TMEM14A, TMEM14B, TNFSF10, TPBG, TPGS2, TSPAN13, TSPAN7, TUBB2A, UCHL1, VCAM1, VSNL1, ZG16, ZSCAN18

Down-regulated or lower (248):
CRYAB, MSL1, LTF, ESR1, SSPN, GALNT7, IDI1, NAV2, MGP, HBB, ATP2A1, MATN2, ADO, MYLK, MYOZ2, BST2, C7, CRISP3, STUB1, IDH1, NFIB, IGF1, CNN1, MPDZ, SERPINE2,
MYL2, GNAS, LRRC2, ADCY9, FYCO1, TRDN, S100A8, SLC2A5, MAP3K5, SLC38A1, ACTC1, OGN, NFASC, PDLIM3, GREB1, TAGLN, ELANE, TNNI1, SEMA3E, CHIT1, SLC27A6, PTGIS, TPM2, MS4A3, CNPY2,
NCAM1, KRT14, TCF21, SUSD5, HGF, SMPX, FHL1, KRT7, SORBS2, CXCL8, MAP7, CSRP3, FAM50A, TARP, PDGFRA, PDZK1IP1, LTBP2, MYOT, BUB3, SCG5, RPS6KA2, LDB3, AZGP1, DDAH1, WT1,
MMP1, HSPA5, FBP1, ADGRL2, G0S2, PAPSS2, COX7A1, GPR17, MYH6, MYH2, CTSA, PDGFC, GLOD4, TUBB6, VLDLR, CD52, MAST2, HSPB8, AMIGO2, VIM, ADAMTS1, S100P, CAMP, TNNC1, WNT5A,
ACTA1, CHI3L1, MYL1, KLK3, ALOX5AP, CHD7, SERPINB5, MYH7, PRG2, SCGB2A1, LIMCH1, CLGN, IKBKE, MSMB, SCGB1A1, CKM, GREM1, MXI1, JMJD6, ARHGEF12, MYH11, ATP1A2, DACH1, KLHL41, NR2F1,
SORL1, STON1, HOPX, MMP7, TPM3, HSPB7, PTX3, MAP2, CDC42EP3, RFTN1, ACTG2, GATA6, ZC3H11A, HS3ST3A1, BRINP3, MANF, TACSTD2, CA3, HS3ST1, OLFM4, KLK2, PLCB4, TTN, MX1, CAND2,
TSPAN8, GOLGA8A, PARP8, S100A11, ALOX5, CDH3, SLPI, PAPPA, SYNM, NAV3, ELF5, DEFA4, SVIL, PLN, AMDHD2, CCR2, PALLD, TACC2, IRAK1, EPN2, NES, CES1, SCUBE2, PYGM, SUV39H1,
FUT1, PCOLCE2, CTSG, MPO, CHST11, LCN2, TBX3, TMEM100, STK26, EMP2, PDZRN3, CITED1, BMPR1A, BHLHE41, PRTN3, DES, SLC5A6, AZU1, BCHE, INAVA, VEGFC, EEF1A2, TCEAL2, MSLN, PAK1,
PTN, LMOD1, PACSIN3, PUF60, HAS2, PDLIM5, MMP2, CH25H, PRDX2, TGFBR3, PLAAT1, SHB, SCGB1D2, MYBPC2, NKX3-1, ZDHHC6, ABLIM1, UROS, WFDC1, KRT23, GYG1, TM9SF3, LUM, SRSF5, SFRP1,
PAGE4, COL4A6, ZNF804A, TNNC2, FLRT3, NEBL, SYNPO2L, IRS1, MLPH, IFIT1, ANO10, PRR16, MB, ALCAM, DPYSL3, AOX1, TNS1, NDNF, ZFP36L2, TNNI2, S100A12, RBP1, MAOB

Gene list: TP53I3
